Organism: Homo sapiens
Source: KEA3, L1000FWD kinase drug targets library
Content: genes that change under drugs that target the kinase (L1000)

Genes (485):
ABAT, ABL1, ACP3, ACP5, ACSL3, ADAM9, ADCK2, ADGRA2, ADO, ADRA2A, AHCY, AK2, AK4, AKAP8L, ALB, ALDH1A2, ALDH3A2, ALOX5, ALOX5AP, ANGPT1, ANK2, ANO1, ANXA3, AOC1, APOA2,
APOB, APOLD1, ARG1, ARPP21, ASNS, ASPM, ASRGL1, ATAD2, ATP10D, ATP1A2, ATP6V0E1, ATP6V0E2, AUTS2, BAALC, BAG3, BASP1, BAX, BCAT1, BEX1, BHLHE41, C1QA, C1QB, C1S, C5AR1, CALCA,
CALM1, CAMK2N1, CAP2, CAPG, CAPN3, CARMIL1, CCL19, CCND2, CD2, CD27, CD36, CD44, CD53, CD69, CD72, CD96, CDC14B, CDC42EP3, CDH1, CDK9, CEACAM1, CEACAM5, CEP57, CES1, CHI3L1,
CHI3L2, CHN1, CHST15, CIAPIN1, CLC, CLCA4, CLDN10, CLDN3, CLGN, CLIC2, COL15A1, COL1A2, COL3A1, COMT, CPB1, CPE, CPM, CRKL, CST3, CSTB, CTAG2, CTSB, CTSH, CTSK, CTTN,
CX3CL1, CXCL14, CXCL8, CYB5R2, CYP2C8, CYP4F3, DAPK1, DARS1, DCHS1, DCN, DCUN1D4, DDAH1, DDX17, DDX3X, DDX3Y, DEFB1, DENND2D, DIO2, DMD, DNM3, DNMT3B, DOCK4, DRAM1, DSP, DUSP2,
DUSP5, ECM1, EDNRB, EFHD1, EIF1AY, EIF3G, EIF5A, ELAPOR1, ELF3, ELOVL5, ENO2, ENOPH1, EPCAM, EPHX1, EPS8, ESR1, ESRP1, EXOSC4, EYA2, F13A1, FABP4, FADS1, FAM50A, FBLN1, FBLN5,
FCER1A, FCGBP, FCMR, FEZ1, FGB, FGFR2, FGFR3, FGGY, FHL1, FN1, FOLH1, FRY, FRZB, FSTL1, FTH1, FXYD3, GABRE, GABRP, GAL, GALNT2, GATM, GC, GLUL, GNA11, GOLGA4,
GOLIM4, GOLM1, GPRC5A, GRB7, GSTP1, GUCY1A1, GULP1, H2AC11, H2AX, H2BC5, H3C10, HES1, HIPK1, HLA-DPB1, HLA-DQA1, HLA-DRA, HLA-DRB1, HMOX1, HOMER2, HOXA5, HOXB2, HOXB6, HOXB7, HPX, HSD11B2,
HSP90B1, HSPD1, HTR2B, IFI27, IFITM1, IFRD2, IGF1, IGF1R, IGFBP2, IGHM, IGLL1, IL1R1, IL7R, INPP5A, INSR, ISG15, ISG20, ISLR, ISOC1, ITFG1, ITGB1BP1, JAG1, KAZN, KCNMA1, KDM5D,
KIF14, KIF23, KLF4, KLHL9, KLK10, KLK11, KRT14, KRT17, KRT19, KRT23, KRT4, KRT5, KRT6A, KRT7, KYNU, LAMC2, LAMP3, LBH, LBP, LDHB, LEPROTL1, LGALS3BP, LMO4, LPAR1, LPIN2,
LPL, LTF, LUM, LYZ, MAFB, MALL, MAOA, MAPKAPK2, MAPT, MARCHF6, MBOAT7, MCL1, MDK, MEIS1, MFHAS1, MINPP1, MITF, MME, MMP11, MMP12, MMP7, MPO, MRFAP1L1, MS4A6A, MSN,
MSX1, MT1F, MTUS1, MUC4, MX1, MXRA5, N4BP2L2, NBL1, NCK1, NDN, NEFL, NIBAN1, NINL, NNMT, NSDHL, NUPR1, NXN, OAT, OLFM4, OLFML3, ORM1, P2RX4, P4HTM, PAMR1, PAN2,
PAPSS1, PBX1, PBXIP1, PEG10, PERP, PF4, PGAP3, PGK1, PHGDH, PHLDA2, PID1, PIH1D1, PIK3IP1, PKIA, PLAAT3, PLAAT4, PLAC8, PLCB1, PLEC, PLIN2, PLK1, PLLP, PLPP2, PODXL, PON2,
POSTN, PPBP, PPIC, PPP1R13B, PPP1R3C, PPP2R3C, PPP3CA, PRAME, PRDX6, PRG2, PRKD3, PROM1, PRSS21, PRUNE2, PSAP, PSAT1, PSENEN, PTGDS, PTGIS, PTK7, PTPRC, PTPRZ1, PYCR1, RAB11FIP1, RAB25,
RAB31, RAD51C, RANGRF, RAPGEF5, RBM6, RBP1, REC8, REG3A, RETREG1, RFX5, RGS10, RGS5, RHOBTB3, RIPK4, RNASE1, RNASET2, RNF128, ROBO1, RPA3, RPL37A, RPL38, RPS11, RPS4Y1, RRAGD, RTN2,
S100A12, S100A2, S100A9, SACS, SAT1, SCAND1, SCGB1D2, SCGB2A1, SCGB2A2, SCNN1A, SCNN1B, SCPEP1, SCRG1, SCYL3, SDC2, SDS, SEC22B, SEL1L3, SERPINB9, SERPINE1, SESN1, SFN, SH3BGRL, SIGIRR, SLC25A14,
SLC25A36, SLC26A3, SLC27A2, SLC39A4, SLC47A1, SLC67A1, SLC6A8, SLC75A1, SMC1A, SNRPB, SORBS3, SORL1, SORT1, SPARCL1, SPINK1, SPINT2, SPRY2, STC2, STK39, STUB1, STX18, STXBP2, SULF1, SV2C, TACSTD2,
TBC1D31, TCF4, TCF7L2, TENT5A, TFAP2A, TFAP2C, TFF3, TGFA, TGFBI, TGFBR3, THBS1, TIMM9, TLK2, TMC5, TMEM123, TMEM176A, TMEM176B, TMEM47, TMSB15A, TMT1A, TMX4, TNFAIP6, TNFAIP8, TNFSF10, TNIK,
TNS3, TOB1, TPD52, TPM4, TRAPPC3, TRD, TRDV3, TRIM2, TSC22D1, TSPAN4, TSPAN7, TSPYL5, TTR, TUSC3, UBR7, UCHL1, UFM1, UGT2B4, UPP1, UTP14A, VCAM1, VCAN, VTCN1, WFDC1, WFDC2,
WSB1, WSB2, XIST, YTHDF1, YWHAE, ZBTB16, ZC3H15, ZFP36L2, ZNF185, ZW10

Set: AXL.MET LJP002 MCF7 24H:BRD-K56277358-001-03-4:10
